CRCGN014_HEPG2_3H:M11
Homo sapiens, Harmonizome dataset Carcinogenome Chemical Perturbation Carcinogenicity Signatures

fluconazole 20.9 um perturbation at 3 h in HEPG2 (Carcinogenome)

Set type: small molecule perturbation
Association: gene-small molecule perturbation associations by differential expression of gene following small molecule perturbation
Measurement: gene expression by L1000 assay

Increased expression (22):
CIAO3, STAP2, NOTCH1, ABHD6, CBR3, RRS1, PPP1R13B, FZD7, GFOD1, CRTAP, AGL, HLA-DRA, STIMATE, STK10, SCYL3, NUDT9, IKZF1, GSTZ1, TBXA2R, FBXL12, GARRE1, GPATCH8

Decreased expression (18):
- CCNB2 (cyclin B2)
- SLC7A5 (solute carrier family 7 member 5)
- LDHD (lactate dehydrogenase D)
- TRIB3 (tribbles pseudokinase 3)
- PCNA (proliferating cell nuclear antigen)
- TLR4 (toll like receptor 4)
- IARS2 (isoleucyl-tRNA synthetase 2, mitochondrial)
- ACOT9 (acyl-CoA thioesterase 9)
- NLRP2B (NLR family pyrin domain containing 2B)
- HSPA8 (heat shock protein family A (Hsp70) member 8)
- DNM1L (dynamin 1L)
- HMGCS1 (3-hydroxy-3-methylglutaryl-CoA synthase 1)
- ZNF586 (zinc finger protein 586)
- CNDP2 (carnosine dipeptidase 2)
- GDF15 (growth differentiation factor 15)
- ARID5B (AT-rich interaction domain 5B)
- ECT2 (epithelial cell transforming 2)
- MMP3 (matrix metallopeptidase 3)
